Set: tetraethylenepentamine-405
Species: Homo sapiens
Database: Harmonizome dataset CMAP Signatures of Differentially Expressed Genes for Small Molecules
Set type: small molecule perturbation
Association: gene-small molecule associations by differential expression of gene following small molecule perturbation
Measurement: gene expression by microarray

Increased expression (100):
LINC00574, GABRB2, JOSD1, WRAP73, GOLGA2, KCNAB1, NFATC4, HTR4, PWP2, PCBP2, CYP2C18, ULK1, PTPRN, RGP1, LY86, AHI1, SRD5A1, MYL10, NDRG2, MPPE1, NNAT, LPIN2, OR6A2, DGCR11, HCG4B,
RBFA, SEZ6L, RALGAPA1, DENND3, ATAD2B, MRPS15, TTI1, CLCN7, KIFC1, PLA2G10, LSM5, DRP2, PLAUR, TMPRSS6, OPCML, ARHGEF28, HAP1, NEDD8, GALNT14, GRK3, KRT6B, GP2, RAP1A, RPL7, FAS,
CTAGE9, PVR, DLEC1, TRIO, KAZALD1, CNTFR, HUS1, PLA2G12A, PPP2R1B, HOXC4, DPP6, TSPAN3, TRIM33, RBL2, CFAP70, EFNB3, FKBP1A, WHR1, POMT1, CEACAM21, BICD1, APOM, UNC93B1, RFTN1, CACNB1,
TTC39A, OMG, RBM5, GAS7, KRT8P12, LMBR1L, AIRIM, WDR77, PDCD2, FLOT1, IKBKB, MAOA, TCP11L1, ID2, PPP1R17, NR4A1, NREP, NCKIPSD, UBL3, SRPK3, SIRT3, TP53I11, NPAT, AAAS, CADM3

Decreased expression (98):
A4GNT, ABCA11P, ACSBG2, ALG12, AMN, AMPH, ATG14, ATXN2, BEGAIN, C12orf43, CAV3, CD3E, CLN6, CLPB, CLXN, CPTP, CTF1, CYP27A1, CYSLTR2, DBF4B, DOK3, DRC11, DSCAM, EVPL, GALK1,
GMPR, GNB1L, GRIN2A, HDC, IL13, IL36RN, IRF2BP1, ITGA5, ITPKB, JMJD4, KLHL36, KLRK1, KREMEN2, L2HGDH, LENEP, LILRA6, LOC440895, LSM14B, MAL, MFGE8, MFSD12, MOXD1, MTARC1, MTERF4, MUL1,
MYOZ1, NARF, NDST2, NES, NUDT2, ONECUT2, P3H4, PADI1, PARP8, PAX1, PCDHB12, PCDHB3, PCSK7, PECR, PEG3, PFKFB1, PLA2G15, PLXNB3, POGLUT1, POLD4, PRAME, PRDM14, PRG3, PSG7, PTPN7,
RGSL1, S100A1, S100A2, SEC61A2, SGTA, SH3BP1, SLC68A1, SLPI, SPAG4, STT3A, SUZ12P1, TBC1D8B, TNFSF13, TRAF6, TRAPPC14, WNT3, YJU2, ZFP36, ZNF276, ZNF408, ZNF668, ZNF74, ZNRF4
